amitriptyline-1701
Homo sapiens, Harmonizome dataset CMAP Signatures of Differentially Expressed Genes for Small Molecules

Set type: small molecule perturbation
Association: gene-small molecule associations by differential expression of gene following small molecule perturbation
Measurement: gene expression by microarray

Increased expression (99):
EPM2A, SQLE, KCNJ3, ICA1, LINC00115, CD83, INPP5B, LPIN1, JRK, ACRV1, CD44, SLC6A8, FLOT1, TNFSF9, NTF3, EEA1, STK16, PCDHB13, TRIM2, GAN, CFAP410, HMGCR, MAP4K4, PSG9, FADS3,
STAT1, TMEM63A, SIK1, MAP4, GCNT1, APOC1, PPIL2, KDM8, CALM1, SLC67A1-AS, TTC38, HFE, RAC3, SFXN3, MBNL2, HIPK3, UST, SCAMP1, RAB28, BTF3P12, PHEX, PMP22, STAT4, EDRF1, MYL4,
CA5BP1, ZNF814, GPR137, AP2B1, TMCO6, MYO1F, SMAD3, SLC39A7, RNF6, PKNOX2, GRPR, RANBP3, BTBD7, TLE1, PLEKHF1, INSIG1, SLN, CEP41, SFI1, AUTS2, C3, MAPK8, RRP8, COMT, MCOLN3,
H6PD, NFKBIB, AHNAK2, SNAPC3, PLA2G10, GLRX, EPHA2, CAVIN1, SLC9A8, ZFPL1, TBC1D5, APOE, HMGCS1, ZFP36L2, NF1, ITPR1, RELB, LMAN1, AAGAB, CGREF1, MBD1, ATAD5, G3BP1, ADGRG2

Decreased expression (99):
ABHD18, AHR, ALOX12P2, ARHGEF10L, ARRB2, ASB8, ATP8B1, BCL2L2, BICRA, CAMTA2, CAPN15, CCNT1, CNKSR1, CNR2, CYP2J2, DEAF1, DNAJC3, EBNA1BP2, ECHDC3, EEF2KMT, EFHD1, FER, FKBP5, FKBPL, FZD4,
GMEB1, GNAZ, H2AC8, HAUS2, HIRA, HSD17B1, HSPA1L, IPO8, IRX4, ITGA5, KDM5C, KIF16B, KRT86, LAMB3, LDAF1, LINC00339, LNPEP, LOC100272216, LRCH3, LRRC14, LRRC61, MC1R, MED15, MGC12488, MSL2,
MYO1D, NDE1, NHEJ1, NRSN2, OGDH, PADI1, PARP12, PGPEP1, PMEL, PRAF2, PROS1, PTK6, RNF122, RPH3AL, SCML2, SECTM1, SLC12A8, SLC16A2, SLC17A5, SLC9A2, SNAPC1, SNHG20, SNX10, SOX12, SPIDR,
STBD1, SUV39H2, TDRD1, TFAP4, THNSL1, TIMM50, TMEM62, TMPRSS3, TNKS2, TRAF2, TRIM25, TRPM4, TUBA3D, UNC119, USP36, VPS33A, WDR76, WDR91, XRCC2, ZFAND3, ZFTA, ZNF107, ZNF492, ZNF665
